BRD-K77221872
Homo sapiens, Harmonizome dataset LINCS L1000 CMAP Chemical Perturbation Consensus Signatures

Set type: small molecule perturbation
Association: gene-small molecule associations by differential expression of gene following small molecule perturbation
Measurement: gene expression by L1000 assay

Increased expression (213):
HSP90B2P, PTGS1, ST6GALNAC5, RSRP1, ITGB5, PIK3R4, STAM, OVGP1, STK25, SLC38A2, CXCL10, CXCL9, CD46, IQCB1, ATP2C1, N4BP1, PPP2CA, ZBTB11, WDR26, KHDC4, THAP9-AS1, GDF15, CDK7, CHST1, TTC17,
RCOR1, EDRF1, YTHDF3, DUSP11, SGMS1, SERPINB7, ARPC2, FEM1B, UBE2A, OPTN, PCDH17, PDE4DIP, RIPK2, USP15, KHSRP, ATG4A, ABI1, NKRF, PTPRN, SERPINB2, WIPF2, RIOK2, HSPA1A, EIF4A2, SYF2,
LPAR3, KCNMB3, GOLGA5, PLSCR1, LGR5, DYNC1LI1, HBP1, EGLN1, LIG4, MOSPD2, OR2S2, NDUFA10, LARP4, NT5E, MCM2, GCLC, BLTP1, SEPTIN2, SCFD1, ZNF451, TBC1D4, STX3, SKIC3, CD200, ZNF507,
EPRS1, ATP6AP2, KLF8, COPB1, RPS6KA5, SORBS2, RNF34, CCDC28A, PICALM, KIFAP3, GTF2B, COL15A1, TAP2, PRPF18, HSD17B12, ADGRL2, EMC2, IDI2-AS1, TGDS, ACAP2, SLC38A1, ODAD2, DNAJC6, TNFAIP8, TOPORS,
PRUNE2, MPL, HINFP, TTN, GAD2, MED23, ITGB1BP2, MMUT, STK38L, RBBP6, CXCL11, CDK2, CD164, RND3, CSRNP2, CLEC1B, SLC35A1, ATG2B, GMCL1, PRDM10, CDK17, C2CD2L, PASK, WDR47, CUL3,
LRRFIP1, ANKS1B, CREG1, CBR1, TPT1, NDEL1, UBR2, ZNF75D, PARP8, MBNL1, MON2, PLAA, MICU2, TP53BP2, REN, RRH, PKN2, KMT5B, PLAG1, TAF7, UPF3B, SPATA2, OTUD3, CDH13, FBXO3,
NCK1, WRAP73, TXNRD1, ZFAND5, TMEM59, SLBP, MED17, CEP104, CALCOCO1, THOC2, EIF3M, FTH1, RNF114, MTO1, SCGB1D2, THUMPD1, RNF11, KLHL20, SEMA3A, VAMP1, SLC17A1, RMC1, TJP2, ANKRD12, MYL4,
SAMD9, RAP1A, SERINC1, COPB2, IK, TFAP2A, SERPINI1, ADCYAP1, HIBCH, KDM6A, SELL, LINC00115, C9orf78, AVL9, RPL22, RRN3, WDR44, TUBB1, TMED7, ATP6V1C1, ZCCHC8, TBC1D12, SPAG1, FKBP15, PSG2,
ERCC6L, STX1A, RNF6, SMG8, PABPC1, TSG101, RPL27, HEXIM1, OR12D3, CHMP2A, BLZF1, SIAH2, ERBB3

Decreased expression (337):
ADAMTSL2, GRTP1, PIWIL2, SLC25A10, OSBPL7, NEUROG1, PRDM8, MT1X, LEP, NFIB, EEF1D, GAS2L1, CRYBB2, IDUA, GUCY2D, GSTM2, FAM215A, SSTR5, VPS37B, SPI1, GSTM1, HDHD3, TRABD, CFAP410, ABHD14A,
NLGN3, NBR2, BIRC5, SLC19A1, NOC4L, GRWD1, SEC14L2, ETV3, RBPJL, NTN3, RAD51D, ALX3, EFNA2, THOC5, KCNQ2, CNN2, SLC4A2, DRG2, PCIF1, ADIPOQ, PDLIM1, TPSD1, CHPF2, SEMA6B, LIMK1,
WDR6, SFXN1, PCDHGA1, OR3A2, SORBS3, VAX2, GFER, CDCA3, P3H4, BFSP1, FANCA, HAUS4, AP5S1, MRGBP, EFNA4, SGSM2, GBX2, TRMU, KLHDC8A, HNF1B, GJA8, GPS1, CLPP, GATD3, TEX264,
PCDHA10, SLC1A7, MRPL28, NF2, CRX, SHH, PGAP6, PYY2, LPCAT3, ADRA2B, SYNPO, EMC9, SLC6A11, ZNF219, ANKFY1, CCAR2, SHARPIN, WSCD1, EXOSC4, PYGO1, HTR7P1, ALOX12B, STK11, ERI3, C5AR2,
NABP2, UNC119, CRYBB1, UBE2D4, GPR39, C12orf43, TMEM177, ARHGEF40, EDN2, TBKBP1, ANKEF1, CCDC57, USP49, GEMIN4, DDX31, LRP3, ESPN, NUAK1, CIDEC, HOXD12, STXBP2, WNT1, SREBF1, SLC6A7, ACD,
RBBP9, TP53AIP1, KCNQ4, DBF4B, P2RX6, PLIN1, POLR2D, ZNF669, EIF3G, LHX5, BCKDK, H1-1, ENTPD6, FBXL8, GLB1, SLC25A42, SENP3, DCTPP1, CCIN, MAPK4, STAT3, POU3F2, ZNF821, EPO, RHBDD3,
TTPAL, GGT5, IL36R, RRP9, PDE6G, OXCT2, PES1, CACNG2, FSTL3, EEF1AKMT2, KRT19, CABP2, GTF2F1, CXCR3, FZD2, CUX2, CADM4, LFNG, CATSPERG, CARD14, ACADS, KLK15, PYCR3, NPAS1, AP4M1,
SURF2, R3HCC1, GPAA1, UBE2G2, F12, PTPRK, ACACB, PFAS, ADGRL3, SNX17, TRIP10, MPDU1, SLC26A1, NEUROG2, KIF1C, PRICKLE3, DHX58, DPY19L1, FABP3, IBSP, GPD1, ZNF696, ZNF79, HGH1, AURKB,
DHODH, DMC1, GRIN2D, GALK1, ETV2, LINC01565, MTG1, TOE1, TOM1L2, CC2D1A, BTNL8, C1orf56, LIMD2, MSI1, BCL7C, B3GALT5, FLT3LG, SNTG2, TSSC4, CITED1, B4GALT7, ANAPC2, OSGEP, LILRP2, POMC,
RRP7A, CSPG5, AANAT, CRYBB3, NCAPH, COMMD4, MSMB, MAB21L1, RND2, TARS2, ASIC4, CRIP1, GRIK5, MAZ, PPY2P, ZMAT5, MALL, ST8SIA2, COQ8B, GCAT, DGCR6L, RIN3, POM121, CIB2, SCNN1B,
ZNF221, RAB8A, THOC6, RHOC, LRFN3, IGFLR1, NME4, PPP2R2D, CCDC40, NR2F6, GRK1, SEMA4G, CHRD, NPFFR1, TIMP4, MLXIPL, ANGPTL7, TNP1, BRD3OS, RFX2, USP5, TNK1, PPP6R2, SMYD5, ERAL1,
FAAP24, ZNF771, PCDHGB4, PDLIM7, PIAS2, PRR7, ADRB1, OSM, TTLL5, ZNF711, MRPS7, CDKAL1, HNF1A, LBX1, PRMT7, FSCN2, HTR1A, IFNAR2, FGF6, FPGS, LYL1, OR10C1, PXDC1, RAB40C, ZFHX4,
PLA2G10, ADGRL1, SPATA6, DUX4L8, CNNM3, ZC3H3, FGF17, SAP30BP, LSM2, HOXB8, CYP2A13, NREP, KANK3, FKBP5, EPHB2, PTGES2, MYBPC3, CENPX, EXD3, WDR43, AGBL5, ZNF358, MLLT1, HIRIP3, ATPAF2,
MLN, NIPSNAP1, PLCH2, AKT1, OPA3, MAP3K10, MKRN3, DNAH17, CRACDL, SLC52A2, DLG5, FOXD2
